Finasteride
Homo sapiens, Enrichr library Proteomics Drug Atlas 2023

Set type: proteins whose abundance changes after treatment with a compound
Resource: https://www.nature.com/articles/s41587-022-01539-0

Up-regulated or higher (145):
NEB, GGACT, ZNF410, ZNF729, TRAPPC2L, EIF1AX, SF3B6, MICOS10, RHOD, ATG12, CDC34, SIPA1L2, FAM133B, ZNF483, SLX4, CLNS1A, ZNF646, POC1B, SUMO3, GPRC5A, HEMK1, UCK1, SEPTIN4, TC2N, UBE2B,
PPT2, CETN1, GATD1, MYZAP, MIEF2, SEZ6L2, COL6A6, ELL2, MAP4K4, CD81, PPP3CC, FOXO1, ZNF597, ITGA6, IFITM3, CLGN, TCP11L1, MIEN1, CLASP1, PTP4A2, CYB5B, DCAF16, LPIN2, B2M, CRPPA,
RPS11, COL1A1, KIAA1958, ZNF417, MLF1, SLC29A2, CDK7, CYBA, STARD4, HMGB2, SEMA3A, MBOAT2, ANGPTL4, ZNF100, HEXIM2, RPL37A, SGMS1, CDCA4, PMPCA, TTYH3, ARL2BP, TACO1, ILRUN, EIF4EBP1, STX1A,
CRYBG2, CDC37L1, WBP2, PCLO, RPS18, CCN1, CPLANE1, SLC39A3, FGD1, RERE, DNPEP, CNBP, ZNF57, MST1R, MAT1A, SON, MYLK, PMPCB, TRAK1, ZFAND2A, ITGB3BP, SLC6A8, TBC1D30, CCDC158, CDKN1B,
RMI2, DUSP22, GNG5, SLC30A3, VAMP3, FGB, COMMD2, ATP5F1D, SPOPL, CDON, ATXN1, PPP1R3D, NMU, PDZD11, RPS21, CISD3, KCTD2, EFNB2, ADCY7, MARCHF6, CYP24A1, GAS2L1, ZG16B, EEF2KMT, SNTA1,
LRRC45, PMS2, CXCL16, PRR3, NKAPD1, ZNF776, LRP10, NGFR, PITPNM2, FRMPD3, SH3PXD2A, FGA, UBE2R2, TULP3, EAF1, DRC4, SNX29, FAT3, AP1S2, CPA4

Down-regulated or lower (143):
- ZBTB45 (zinc finger and BTB domain containing 45)
- ARL4A (ARF like GTPase 4A)
- DENND5A (DENN domain containing 5A)
- ZSCAN5A (zinc finger and SCAN domain containing 5A)
- TMTC4 (transmembrane O-mannosyltransferase targeting cadherins 4)
- GGT1 (gamma-glutamyltransferase 1)
- ZBTB2 (zinc finger and BTB domain containing 2)
- STMN1 (stathmin 1)
- CDC42SE2 (CDC42 small effector 2)
- AZGP1 (alpha-2-glycoprotein 1, zinc-binding)
- HERC3 (HECT and RLD domain containing E3 ubiquitin protein ligase 3)
- PRMT2 (protein arginine methyltransferase 2)
- TTC8 (tetratricopeptide repeat domain 8)
- FNIP1 (folliculin interacting protein 1)
- RNF6 (ring finger protein 6)
- MYH13 (myosin heavy chain 13)
- ZXDB (zinc finger X-linked duplicated B)
- ADGRG6 (adhesion G protein-coupled receptor G6)
- SLC26A11 (solute carrier family 26 member 11)
- ZNF33A (zinc finger protein 33A)
- CDCA7 (cell division cycle associated 7)
- HDAC5 (histone deacetylase 5)
- CLK1 (CDC like kinase 1)
- CBR1 (carbonyl reductase 1)
- GON7 (GON7 subunit of KEOPS complex)
- TMEM184B (transmembrane protein 184B)
- SLC1A4 (solute carrier family 1 member 4)
- FAM193B (family with sequence similarity 193 member B)
- ZC3HAV1 (zinc finger CCCH-type containing, antiviral 1)
- CMIP (c-Maf inducing protein)
- HGFAC (HGF activator)
- ANXA6 (annexin A6)
- WNK2 (WNK lysine deficient protein kinase 2)
- BCLAF3 (BCLAF1 and THRAP3 family member 3)
- FAM120C (family with sequence similarity 120 member C)
- LIPT1 (lipoyltransferase 1)
- MANEA (mannosidase endo-alpha)
- SNTB1 (syntrophin beta 1)
- MYO15B (myosin XVB)
- LRRC49 (leucine rich repeat containing 49)
- MBIP (MAP3K12 binding inhibitory protein 1)
- TENT5A (terminal nucleotidyltransferase 5A)
- IRX4 (iroquois homeobox 4)
- HFM1 (helicase for meiosis 1)
- MTRES1 (mitochondrial transcription rescue factor 1)
- ELOVL1 (ELOVL fatty acid elongase 1)
- RPE (ribulose-5-phosphate-3-epimerase)
- PTBP1 (polypyrimidine tract binding protein 1)
- TIMM10B (translocase of inner mitochondrial membrane 10B)
- ZMAT3 (zinc finger matrin-type 3)
- PXN (paxillin)
- ZNF749 (zinc finger protein 749)
- BORCS6 (BLOC-1 related complex subunit 6)
- TAF1D (TATA-box binding protein associated factor, RNA polymerase I subunit D)
- LYSMD1 (LysM domain containing 1)
- TMOD1 (tropomodulin 1)
- DMD (dystrophin)
- POLE4 (DNA polymerase epsilon 4, accessory subunit)
- PLK4 (polo like kinase 4)
- PTPRD (protein tyrosine phosphatase receptor type D)
- FABP6 (fatty acid binding protein 6)
- TIMP3 (TIMP metallopeptidase inhibitor 3)
- CLTA (clathrin light chain A)
- ZNF672 (zinc finger protein 672)
- ZNF484 (zinc finger protein 484)
- PTPRB (protein tyrosine phosphatase receptor type B)
- PALB2 (partner and localizer of BRCA2)
- YBX3 (Y-box binding protein 3)
- FRMD6 (FERM domain containing 6)
- KIAA0513 (KIAA0513)
- PSMB10 (proteasome 20S subunit beta 10)
- CLASP2 (cytoplasmic linker associated protein 2)
- HLA-F (major histocompatibility complex, class I, F)
- CEP85L (centrosomal protein 85L)
- ZNF777 (zinc finger protein 777)
- MZT2A (mitotic spindle organizing protein 2A)
- HECW2 (HECT, C2 and WW domain containing E3 ubiquitin protein ligase 2)
- ABCA7 (ATP binding cassette subfamily A member 7)
- PLSCR3 (phospholipid scramblase 3)
- RNF146 (ring finger protein 146)
- RNF170 (ring finger protein 170)
- CEP70 (centrosomal protein 70)
- TRIB3 (tribbles pseudokinase 3)
- CBY1 (chibby 1, beta catenin antagonist)
- MEGF6 (multiple EGF like domains 6)
- CHAC1 (ChaC glutathione specific gamma-glutamylcyclotransferase 1)
- DMTN (dematin actin binding protein)
- TPM3 (tropomyosin 3)
- ANKRD10 (ankyrin repeat domain 10)
- PVR (PVR cell adhesion molecule)
- SEC61B (SEC61 translocon subunit beta)
- TTLL4 (tubulin tyrosine ligase like 4)
- RBL2 (RB transcriptional corepressor like 2)
- IER2 (immediate early response 2)
- ZNF618 (zinc finger protein 618)
- MIEF1 (mitochondrial elongation factor 1)
- PNKD (PNKD metallo-beta-lactamase domain containing)
- SFI1 (SFI1 centrin binding protein)
- NFE2L1 (NFE2 like bZIP transcription factor 1)
- SPIN4 (spindlin family member 4)
- CNTRL (centriolin)
- SH3BP5 (SH3 domain binding protein 5)
- OTX1 (orthodenticle homeobox 1)
- NR1D2 (nuclear receptor subfamily 1 group D member 2)
- BAIAP2 (BAR/IMD domain containing adaptor protein 2)
- PCBP4 (poly(rC) binding protein 4)
- ARSB (arylsulfatase B)
- SEMA3B (semaphorin 3B)
- TSPOAP1 (TSPO associated protein 1)
- ASAP3 (ArfGAP with SH3 domain, ankyrin repeat and PH domain 3)
- IL17RB (interleukin 17 receptor B)
- PET100 (PET100 cytochrome c oxidase chaperone)
- FITM2 (fat storage inducing transmembrane protein 2)
- SH3D19 (SH3 domain containing 19)
- SUPT7L (SPT7 like, STAGA complex subunit gamma)
- LMOD1 (leiomodin 1)
- STYK1 (STY kinase 1)
- PDIK1L (PDLIM1 interacting kinase 1 like)
- AMZ2 (archaelysin family metallopeptidase 2)
- PLA2G4B (phospholipase A2 group IVB)
- GATA2 (GATA binding protein 2)
- LDHD (lactate dehydrogenase D)
- ROBO3 (roundabout guidance receptor 3)
- PIP (prolactin induced protein)
- RAB8B (RAB8B, member RAS oncogene family)
- ZNF451 (zinc finger protein 451)
- TCEA2 (transcription elongation factor A2)
- SELENOF (selenoprotein F)
- PCSK9 (proprotein convertase subtilisin/kexin type 9)
- TEN1 (TEN1 subunit of CST complex)
- SPPL2A (signal peptide peptidase like 2A)
- RNF220 (ring finger protein 220)
- NOS3 (nitric oxide synthase 3)
- OXNAD1 (oxidoreductase NAD binding domain containing 1)
- ATF3 (activating transcription factor 3)
- TEC (tec protein tyrosine kinase)
- PTK2B (protein tyrosine kinase 2 beta)
- ABHD2 (abhydrolase domain containing 2, acylglycerol lipase)
- POMT1 (protein O-mannosyltransferase 1)
- HSPH1 (heat shock protein family H (Hsp110) member 1)
- NFKBIE (NFKB inhibitor epsilon)
- CDKN1A (cyclin dependent kinase inhibitor 1A)
- FKBPL (FKBP prolyl isomerase like)
